AA-80-IA90_0.01uM
Homo sapiens, Harmonizome dataset NIBR DRUG-seq U2OS MoA Box Gene Expression Profiles

Dose=0.01uM, Ethyl 4-amino-2-(methylthio)pyrimidine-5-carboxylate, CDK Inhibitors targeting CCND2, CCND3 (Novartis, 222666)

Link: https://pubchem.ncbi.nlm.nih.gov/compound/222666
Set type: drug perturbation
Association: gene-drug perturbation associations by differential expression of gene following drug perturbation
Measurement: gene expression by RNA-seq

Increased expression (8):
- PPDPF (pancreatic progenitor cell differentiation and proliferation factor)
- RPL31 (ribosomal protein L31)
- TRMT112 (tRNA methyltransferase activator subunit 11-2)
- PSMA7 (proteasome 20S subunit alpha 7)
- RPL35 (ribosomal protein L35)
- ATP5MF (ATP synthase membrane subunit f)
- RPS3 (ribosomal protein S3)
- TUBB (tubulin beta class I)

Decreased expression (24):
SUGP2, TRIM28, HACL2, SAFB, TRIM11, HM13, COA4, PPT2, ZNF358, ARHGDIA, SLC25A1, FKBP4, HLA-B, VASP, EARS2, ENO1, GNB2, LPIN2, TAC4, ATP6V0C, MEIS3, HRNR, MYBL2, CENPM
